# CPC014 A549 24H-s1053-10.0

Organism: Homo sapiens
Source: Enrichr library LINCS L1000 Chem Pert
Set type: genes differentially expressed after treatment with a drug or compound
Resource: https://clue.io/

Up-regulated or higher (115):
- ADK (adenosine kinase)
- AGRN (agrin)
- ALDH1L1 (aldehyde dehydrogenase 1 family member L1)
- ALG6 (ALG6 alpha-1,3-glucosyltransferase)
- ANGEL2 (angel homolog 2)
- APBA1 (amyloid beta precursor protein binding family A member 1)
- APRT (adenine phosphoribosyltransferase)
- ARHGAP33 (Rho GTPase activating protein 33)
- ARHGAP35 (Rho GTPase activating protein 35)
- ARID4B (AT-rich interaction domain 4B)
- ARIH1 (ariadne RBR E3 ubiquitin protein ligase 1)
- ASAP3 (ArfGAP with SH3 domain, ankyrin repeat and PH domain 3)
- ATP6V0A1 (ATPase H+ transporting V0 subunit a1)
- ATP6V0E1 (ATPase H+ transporting V0 subunit e1)
- ATXN2L (ataxin 2 like)
- BAIAP2 (BAR/IMD domain containing adaptor protein 2)
- BMP10 (bone morphogenetic protein 10)
- BTD (biotinidase)
- BTF3P11 (basic transcription factor 3 pseudogene 11)
- C1orf35 (chromosome 1 open reading frame 35)
- CEP85 (centrosomal protein 85)
- CLDN15 (claudin 15)
- CLEC16A (C-type lectin domain containing 16A)
- COL4A3 (collagen type IV alpha 3 chain)
- CPN2 (carboxypeptidase N subunit 2)
- CSF2RA (colony stimulating factor 2 receptor subunit alpha)
- CYLD (CYLD lysine 63 deubiquitinase)
- CYP51A1 (cytochrome P450 family 51 subfamily A member 1)
- DNM1L (dynamin 1L)
- DPT (dermatopontin)
- DR1 (down-regulator of transcription 1)
- DST (dystonin)
- EDA2R (ectodysplasin A2 receptor)
- EN1 (engrailed homeobox 1)
- ETV2 (ETS variant transcription factor 2)
- FAM182B (family with sequence similarity 182 member B)
- FBXO24 (F-box protein 24)
- FERMT2 (FERM domain containing kindlin 2)
- FGFR4 (fibroblast growth factor receptor 4)
- FSTL3 (follistatin like 3)
- GOLGA1 (golgin A1)
- GRIK1 (glutamate ionotropic receptor kainate type subunit 1)
- GRK6 (G protein-coupled receptor kinase 6)
- GULP1 (GULP PTB domain containing engulfment adaptor 1)
- HLA-F-AS1 (HLA-F antisense RNA 1)
- HTR5A (5-hydroxytryptamine receptor 5A)
- ICAM3 (intercellular adhesion molecule 3)
- ID4 (inhibitor of DNA binding 4)
- IFT74 (intraflagellar transport 74)
- INF2 (inverted formin 2)
- ING1 (inhibitor of growth family member 1)
- IQCK (IQ motif containing K)
- ITCH (itchy E3 ubiquitin protein ligase)
- ITGB4 (integrin subunit beta 4)
- ITGB5 (integrin subunit beta 5)
- KATNA1 (katanin catalytic subunit A1)
- KCNK5 (potassium two pore domain channel subfamily K member 5)
- KCNMA1 (potassium calcium-activated channel subfamily M alpha 1)
- KCNN4 (potassium calcium-activated channel subfamily N member 4)
- L1CAM (L1 cell adhesion molecule)
- LHFPL6 (LHFPL tetraspan subfamily member 6)
- LIMCH1 (LIM and calponin homology domains 1)
- LMO4 (LIM domain only 4)
- LOC220594
- LOXL2 (lysyl oxidase like 2)
- LSM14A (LSM14A mRNA processing body assembly factor)
- MEIS3P1 (Meis homeobox 3 pseudogene 1)
- MTMR1 (myotubularin related protein 1)
- NOTCH1 (notch receptor 1)
- NPEPL1 (aminopeptidase like 1)
- NPTN (neuroplastin)
- NPY (neuropeptide Y)
- NQO2 (N-ribosyldihydronicotinamide:quinone dehydrogenase 2)
- NR0B1 (nuclear receptor subfamily 0 group B member 1)
- NR0B2 (nuclear receptor subfamily 0 group B member 2)
- NRSN2 (neurensin 2)
- NRXN2 (neurexin 2)
- OLFML2B (olfactomedin like 2B)
- PBX1 (PBX homeobox 1)
- PKLR (pyruvate kinase L/R)
- PLPBP (pyridoxal phosphate binding protein)
- PLXNA1 (plexin A1)
- PMEPA1 (prostate transmembrane protein, androgen induced 1)
- PPFIBP2 (PPFIB scaffold protein 2)
- PPIA (peptidylprolyl isomerase A)
- PRNP (prion protein (Kanno blood group))
- PRX (periaxin)
- PTPN12 (protein tyrosine phosphatase non-receptor type 12)
- PTPRO (protein tyrosine phosphatase receptor type O)
- RAB14 (RAB14, member RAS oncogene family)
- REEP4 (receptor accessory protein 4)
- RGS5 (regulator of G protein signaling 5)
- RPA1 (replication protein A1)
- RPL18 (ribosomal protein L18)
- RREB1 (ras responsive element binding protein 1)
- SERPINB13 (serpin family B member 13)
- SLC29A1 (solute carrier family 29 member 1 (Augustine blood group))
- SOD2 (superoxide dismutase 2)
- SPINK2 (serine peptidase inhibitor Kazal type 2)
- SRC (SRC proto-oncogene, non-receptor tyrosine kinase)
- TBC1D9B (TBC1 domain family member 9B)
- TBX10 (T-box transcription factor 10)
- TBXA2R (thromboxane A2 receptor)
- TCP10L3 (t-complex 10 like 3 (pseudogene))
- TGFBR2 (transforming growth factor beta receptor 2)
- THAP9 (THAP domain containing 9)
- TM4SF1 (transmembrane 4 L six family member 1)
- TNFAIP8 (TNF alpha induced protein 8)
- TRIM2 (tripartite motif containing 2)
- UBAP2L (ubiquitin associated protein 2 like)
- WNT7A (Wnt family member 7A)
- WSB2 (WD repeat and SOCS box containing 2)
- ZNF329 (zinc finger protein 329)
- ZNF646 (zinc finger protein 646)
- ZNF83 (zinc finger protein 83)

Down-regulated or lower (92):
EP300, NMT1, AMIGO2, EHMT1, ARID5B, APBB2, CHRNA4, SLC25A16, USP14, FOXD2, APEH, CLCNKB, EBAG9, B3GALT1, CRB1, EHD1, CCDC81, PPID, SMIM14, CASKIN2, ANKRD12, ARMH3, FGA, PGRMC1, CEP135,
CDKN1A, CCL5, CLEC7A, CPLANE1, BBS7, KAZN, EIF5A, ST6GALNAC2, NALF2, ARHGAP25, ATP2A3, DSP, API5, TOP2A, TMCO1, ASXL2, SLC25A46, FKBP4, DAXX, ADGRB3, VPS72, CD81, CLCA1, TNFRSF4, BNC2,
BBS4, CHD3, MYL9, DNASE1L1, EIF1AX, PRR15L, NPC1, HBB, MROH9, FMO2, ATP6V0C, GAS8-AS1, PIGB, ADCY2, CSPG5, CLNS1A, C1orf159, CACNA1I, ATXN7L1, GOLGB1, ADM, BCLAF1, AIMP2, ITGB3BP, ARHGAP33,
MELK, CLN3, IRF5, SHB, EED, GABRA4, ERAP1, STAT5B, JMJD6, BTBD3, ATP9A, B4GALT3, ADD3, ASMT, SH3BP5, ATP6V1D, ELK4
